Dmd Deficiency mouse GSE1026 sample 927
Mus musculus, Enrichr library Gene Perturbations from GEO

Study: GSE1026
Set type: genes differentially expressed after knockdown, knockout, mutation or overexpression of the named gene
Resource: http://www.ncbi.nlm.nih.gov/geo/

Up-regulated or higher (358):
4833439L19Rik, Aamp, Acadm, Acss1, Actc1, Actg1, Actn3, Aimp1, Ak1, Akt2, Alad, Alas1, Alas2, Aldh1a1, Amot, Anapc5, Ankrd2, Anp32b, Anxa6, Ap1s1, Apoe, Arf1, Arf4, Arf5, Arhgdia,
Arl2bp, Art1, Atf4, Atp1a2, Atp5f1a, Atp5f1c, Atp5if1, Atp5mk, Atp5po, Atp6v0b, Atp6v0e2, Atp6v1g1, Banf1, Bckdk, Bgn, Bhlhe40, Bin1, Bpgm, Bsg, Btf3, Btg2, Bzw2, C1qc, Ca3, Cacna1s,
Cacng1, Capn1, Capns1, Cav3, Ccl2, Ccl21a, Ccl9, Ccn2, Cct4, Cd63, Cd74, Cd99, Cebpa, Cebpb, Cebpd, Cfd, Chchd3, Chchd7, Cmbl, Cnot12, Cog6, Col5a2, Col6a2, Col6a3, Colq,
Coq10a, Coq9, Cs, Csnk2b, Cst3, Ctla2a, Ctsd, Ctsl, Ctss, Dcaf12, Dlk1, Dlst, Dmpk, Dpy30, Dscaml1, Dusp1, Dynll2, Eci1, Eef1a2, Eef2, Eif1, Eif3c, Eif3k, Emg1, Emp1,
Eno1b, Errfi1, Esd, Etfb, Etfdh, Fabp3, Fh1, Fos, Fth1, Ftl1-ps2, Gabarap, Gadd45g, Galnt2, Gas6, Gdi1, Gm11353, Gm12693, Gm15772, GM19491, Gng5, Golga4, Gpc1, Gpr12, Gpr27, Gpx3,
Grina, Gsn, Gstp1, Gys1, H2-Aa, H2-Ab1, H2-Eb1, H2-T18, H3c14, H3f3a, Hadhb, Hba-ps3, Hint1, Hint2, Hsd17b10, Hsp90b1, Hspa5, Hspa9, Hspb8, Hspd1, Hspg2, Id1, Idh2, Ifi27, Ifitm3,
Igfbp6, Isca1, Itgb1, Bri3, Itpk1, Jund, Krtcap2, Lamp1, Ldb3, Ldha, Lmna, LOC674800, Lpin1, Lrg1, Ltbp4, Lyz2, Map1lc3a, Map1lc3b, Mb, Mcl1, Med27, Mgp, Mgst3, Mir686, Mknk2,
Mlf2, Mpc2, Mrfap1, Mrpl12, Mrpl4, Mrps14, Mrps24, Mrps34, Msn, Msrb1, Mt1, Mt2, Myadm, Myh9, Myl3, Myl4, Myoz1, Mypop, Naca, Ndrg2, Ndufa13, Ndufa3, Ndufb11, Ndufb8, Ndufb9,
Ndufc1, Ndufs2, Ndufs3, Ndufs5, Ndufv2, Nfe2l1, Nfic, Nfix, Nfkb1, Nfkbib, Nop10, Nr4a1, Nucleolin, Nudt3, Nup107, Nupr1, Nutf2, Pcbp1, Pcid2, Pcolce, Pdlim3, Pea15a, Per1, Pgam2, Pgk1,
Pgm2, Phb2, Phlda3, Pim3, Pla2g12a, Plin4, Pnpla2, Polr2m, Postn, Ppia, Ppif, Prdx1, Prkaca, Psma2, Psma3, Psmb5, Psmd6, Ptges2, Ptp4a1, Ptp4a3, Pygm, Rab12, Rab24, Rabac1, Rac1,
Rack1, Ramp1, Ran, Rbbp7, Rbm38, Rcan1, Rela, Rgcc, Rhob, Rhoq, Rnf10, Rpl10, Rpl10a, Rpl13, Rpl18, Rpl19, Rpl21, Rpl22l1, Rpl27a, Rpl6, Rpl7, Rpl7a, Rpl8, Rplp0, Rps10,
Rps11, Rps15a, Rps16-ps2, Rps17, Rps18-ps6, Rps19, Rps2, Rps23, Rps27a, Rps27rt, Rps3, Rps3a1, Rps5, Rps6, Rpsa-ps10, Rrad, Rtn2, Ryr1, S100a6, Samm50, Sar1a, Scamp3, Scarb1, Sct, Sdha,
Sdhc, Septin7, Serpinf1, Serpinh1, Sgca, Sgk1, Spp1, Sh3bp1, Slc25a25, Slc6a6, Smdt1, Snrpb, Snta1, Snx6, Spag7, Sparc, Add1, Stub1, Suclg1, Tango2, Tcea3, Thbs1, Timp1, Tle5, Tmed10,
Tmem160, Tmem176b, Tmem38b, Tmsb10, Tmsb4x, Tnnc1, Tnni1, Tns2, Trir, Tsc22d1, Tsc22d4, Tspo, Tuba1b, Tuba1c, Tubb2a, Tubb6, Twf2, Txn1, Txn2, Uqcc1, Uqcr11, Uqcrb, Uqcrc1, Uqcrh, Vasp,
Vkorc1, Wbp1, Xirp1, Yif1a, Ypel3, Ywhag, Zfand6, Znhit1

Down-regulated or lower (242):
2210016L21Rik, Abcf1, Acaa2, Aco2, Acot13, Acta1, Actn2, Acyp2, Adam5, Adh7, Ahsg, Aifm1, Aimp2, Akr1a1, Alb, Angptl2, Arl6ip1, Arl6ip5, Atox1, Atp2a1, Atp2a2, B2m, Btbd1, Bud31, Cav1,
Cavin3, Ccng1, Cd81, Cd9, Cd93, Cdh5, Cdkn1c, Chchd10, Ckmt2, Clptm1l, Col3a1, Col4a1, Col4a2, Cops6, Cox5b, Cox6a2, Cox6c, Cox7a1, Cox7a2, Cox7b, Cpe, Cript, Ctdsp2, Ctnnb1, Cxcl12,
Cyb5a, Cystm1, Dcn, Ddx17, Dnaaf10, Dock9, Dpf2, Dstn, Dusp2, Dynlt1a, Ech1, Eef1a1, Eif3j1, Eif4a2, Eif4a3, Eln, Eng, Eno3, Entpd4, Epn1, Epn2, Ercc1, Erdr1x, F7, Fahd1,
Fbn1, Fhl1, Fkbp8, Foxo4, Gaa, Gapdh, Gas1, Gltp, Cycs, Gm10221, Gm11847, GM19558, Gm4983, Gm6570, Gnai2, Gnl1, Gpc3, Gpi1, Gpr50, H2ac6, Hadh, Hba-a1, Hba-a2, Hbb-b1, Hbb-b2,
Hdlbp, Hgs, Hk1, Hopx, Hsbp1, Hspa8, Hspb2, Htra2, Igf2, Igf2bp2, Inpp4a, Inppl1, Itm2a, Kdelr1, Klhl9, Krtap5-1, Laptm4a, Lgals1, Limk1, Lpl, Lum, Ly6a, Ly6e, Map7d1, Marcks,
Mdh2, Meg3, Mfge8, Mknk1, Mlf1, Mmp14, Morf4l1, Mrps31, Mt3, Psap, Mtch2, Myh7, Myl1, Myl12a, Mylk, Myog, Ndufa8, Ndufa9, Ndufb5, Ndufb7, Nkiras1, Nnt, Nr5a1, Nrep, Nudcd3,
Pdhb, Pdk4, Pdlim1, Pfkm, Phtf2, Pigr, Pitx3, Pkig, Pkm, Plac9, Plk3, Plxnd1, Pnkd, Ppib, Ppp1cb, Ppp2r1a, Prdx3, Prepl, Prkar1a, Psd, Psmd11, Rae1, Raf1, Rflnb, Rnf11,
Rpl23a, Rpl28, Rpl34, Rpl41, Rsph1, Rtn4, Scd2, Scn1b, Scx, Sdhb, Serpina1b, Serpina1e, Wbp4, Skp1, Slc12a2, Slc25a11, Slc25a4, Slc30a3, Slc39a4, Snai2, Snrpd2, Snx3, Snx9, Sox7, Sparcl1,
Spop, Sprr2i, Stk40, Stom, Strn3, Sucla2, Surf4, Svil, Sypl2, Tfrc, Tgfb1i1, Timm17b, Tmed4, Tmem119, Tmem165, Tmem259, Tmod3, Tnnc2, Tnnt1, Tnnt3, Top1, Tpp1, Tradd, Trp53inp2, Tspan7,
Tspo2, Tufm, Txnip, U2af2, Uba1, Ubb, Ubc, Ube2r2, Uqcr10, Uqcrc2, Uqcrq, Usf2, Wdr1, Ybx1, Ywhaz, Zfp36l1, Zwint
